# Pentamidine (isethionate)_A549

Organism: Homo sapiens
Source: Harmonizome dataset Tahoe Therapeutics Tahoe 100M Perturbation Atlas
Set type: drug perturbation
Association: gene-drug perturbation associations by differential expression of gene following drug perturbation
Measurement: gene expression by RNA-seq

Pentamidine (isethionate) perturbation in A549 cell line (Tahoe Therapeutics)

Increased expression (100):
AKAP12, HSP90AB1, VIM, LDHA, B2M, HSP90AA1, HNRNPA2B1, CEMIP, PPP1R15A, TOP2A, PLOD2, IFI6, BASP1, MCL1, STAT1, SOD2, NPM1, ATP1B1, TPT1, RPS12, EIF2AK2, TFPI, RPL37A, CXCL8, ALCAM,
ABL2, HSP90B1, ENO1, CXCL5, RPS17, RPS3, GBE1, ZFP36L1, TNIP1, DOCK5, RPS8, TANC2, SMURF2, DNAJA1, KTN1, LAMC2, RPL9, FAM107B, WWOX, TMSB4X, TPM3, EZR, S100A6, PALM2AKAP2, PHLDB2,
RPL23, GNPDA1, CCDC88A, SET, EEF1G, CRY1, RTN4, HNRNPA3, CALM2, TPI1, RAI1, PLEC, PTPN12, ABTB2, PTPRF, ANGPTL4, NAP1L1, RPL26, WWC1, DNAJC5, RHCG, ARIH1, NFKBIA, RPL3, EEF2,
SLC25A51, SH3KBP1, RAB27B, RPS2, NFKBIZ, CENPF, P3H2, EIF3A, ARHGAP42, UACA, HILPDA, ATRX, BCAR3, HNRNPU, CDC42BPA, MICAL2, TNS1, RPS7, EPC2, KYNU, DSPP, EXT1, USP47, CLIC4, IFIT3

Decreased expression (100):
- GAPDH (glyceraldehyde-3-phosphate dehydrogenase)
- IGF1R (insulin like growth factor 1 receptor)
- ACTG1 (actin gamma 1)
- PDE4D (phosphodiesterase 4D)
- FTH1 (ferritin heavy chain 1)
- PAPPA (pappalysin 1)
- SMAD3 (SMAD family member 3)
- RPLP1 (ribosomal protein lateral stalk subunit P1)
- TMSB10 (thymosin beta 10)
- FLNB (filamin B)
- FTL (ferritin light chain)
- IGFBP3 (insulin like growth factor binding protein 3)
- THSD4 (thrombospondin type 1 domain containing 4)
- EFNA5 (ephrin A5)
- CSGALNACT1 (chondroitin sulfate N-acetylgalactosaminyltransferase 1)
- TRIO (trio Rho guanine nucleotide exchange factor)
- FMNL2 (formin like 2)
- AHNAK (AHNAK nucleoprotein)
- RPL28 (ribosomal protein L28)
- NCOA7 (nuclear receptor coactivator 7)
- SBF2 (SET binding factor 2)
- PDE10A (phosphodiesterase 10A)
- S100A10 (S100 calcium binding protein A10)
- IGFBP4 (insulin like growth factor binding protein 4)
- POLR2A (RNA polymerase II subunit A)
- FNDC3B (fibronectin type III domain containing 3B)
- ACTN4 (actinin alpha 4)
- TNS3 (tensin 3)
- SIPA1L3 (signal induced proliferation associated 1 like 3)
- CD55 (CD55 molecule (Cromer blood group))
- EHBP1 (EH domain binding protein 1)
- USP3 (ubiquitin specific peptidase 3)
- ANXA2 (annexin A2)
- PTPRM (protein tyrosine phosphatase receptor type M)
- DSCAM (DS cell adhesion molecule)
- SMYD3 (SET and MYND domain containing 3)
- KCTD9 (potassium channel tetramerization domain containing 9)
- BHLHE40 (basic helix-loop-helix family member e40)
- RIN2 (Ras and Rab interactor 2)
- SERPINE1 (serpin family E member 1)
- RPL32 (ribosomal protein L32)
- GPCPD1 (glycerophosphocholine phosphodiesterase 1)
- DUSP5 (dual specificity phosphatase 5)
- KDM3A (lysine demethylase 3A)
- SPAG9 (sperm associated antigen 9)
- OGA (O-GlcNAcase)
- HERC4 (HECT and RLD domain containing E3 ubiquitin protein ligase 4)
- RNF213 (ring finger protein 213)
- FA2H (fatty acid 2-hydroxylase)
- USP34 (ubiquitin specific peptidase 34)
- PABPC1 (poly(A) binding protein cytoplasmic 1)
- KRT81 (keratin 81)
- ZCCHC7 (zinc finger CCHC-type containing 7)
- WDR45B (WD repeat domain 45B)
- GPRC5A (G protein-coupled receptor class C group 5 member A)
- TRPM7 (transient receptor potential cation channel subfamily M member 7)
- VMP1 (vacuole membrane protein 1)
- RPL8 (ribosomal protein L8)
- RPS11 (ribosomal protein S11)
- AGAP1 (ArfGAP with GTPase domain, ankyrin repeat and PH domain 1)
- NAV2 (neuron navigator 2)
- RAP1B (RAP1B, member of RAS oncogene family)
- STC1 (stanniocalcin 1)
- ZNF638 (zinc finger protein 638)
- KIRREL3 (kirre like nephrin family adhesion molecule 3)
- OLA1 (Obg like ATPase 1)
- ESYT2 (extended synaptotagmin 2)
- BPTF (bromodomain PHD finger transcription factor)
- PDE8A (phosphodiesterase 8A)
- PTGS2 (prostaglandin-endoperoxide synthase 2)
- EIF4A1 (eukaryotic translation initiation factor 4A1)
- SEMA4B (semaphorin 4B)
- IGSF11 (immunoglobulin superfamily member 11)
- ANKIB1 (ankyrin repeat and IBR domain containing 1)
- FBXL2 (F-box and leucine rich repeat protein 2)
- PACS1 (phosphofurin acidic cluster sorting protein 1)
- RBPJ (recombination signal binding protein for immunoglobulin kappa J region)
- ITGA2 (integrin subunit alpha 2)
- SSH2 (slingshot protein phosphatase 2)
- MLLT10 (MLLT10 histone lysine methyltransferase DOT1L cofactor)
- HELZ (helicase with zinc finger)
- CASK (calcium/calmodulin dependent serine protein kinase)
- TAOK1 (TAO kinase 1)
- TM4SF1 (transmembrane 4 L six family member 1)
- PRELID2 (PRELI domain containing 2)
- MDM2 (MDM2 proto-oncogene)
- LAMA5 (laminin subunit alpha 5)
- KIAA1217 (KIAA1217)
- SHB (SH2 domain containing adaptor protein B)
- RICTOR (RPTOR independent companion of MTOR complex 2)
- ERO1A (endoplasmic reticulum oxidoreductase 1 alpha)
- SLC25A37 (solute carrier family 25 member 37)
- LPGAT1 (lysophosphatidylglycerol acyltransferase 1)
- HIF1A (hypoxia inducible factor 1 subunit alpha)
- CFDP1 (chromatin remodeling protein CFDP1)
- VRK2 (VRK serine/threonine kinase 2)
- LMAN1 (lectin, mannose binding 1)
- KANSL1 (KAT8 regulatory NSL complex subunit 1)
- ETNK1 (ethanolamine kinase 1)
- LARP4B (La ribonucleoprotein 4B)
